# trichostatin A-1284

Organism: Homo sapiens
Source: Harmonizome dataset CMAP Signatures of Differentially Expressed Genes for Small Molecules
Set type: small molecule perturbation
Association: gene-small molecule associations by differential expression of gene following small molecule perturbation
Measurement: gene expression by microarray

Increased expression (99):
ACP6 AGPAT4 AMIGO2 ANKRD12 ANKRD6 APBB2 ARL4C ARMC7 ATP10D ATP1B1 ATP6V1A BIN1 CACNB3 CAMSAP2 CBFA2T2 CCNT2 CD59 CEP70 CHST2 CTNNA1 DHRS1 DKK2 DNAJC6 DOCK4 DSE
DZIP3 ECI2 ENAH EXPH5 F11R FEZ1 FGFR1 FIG4 FST FUCA1 GCH1 GIPC1 GLG1 GLRX GPR65 HCFC1R1 HECTD3 HERC5 HOXA1 HSPA4 INPP4B LILRB3 MAN1A1 MAP4 MARCKS
MEF2C MLLT3 MPZL1 MREG MRTFB MYBL1 NCAM1 NMRK1 NXPE3 PALLD PCGF2 PDE4DIP PFDN6 PFKM PFN2 PIP5K1A PKIG PLA2G4A PLEKHA5 PLS1 PMP22 POGLUT2 POU4F1 RGL1 RIMS3
SAMD4A SATB1 SEC24A SGCE SIDT1 SLAMF7 SLITRK5 ST3GAL5 STXBP1 SV2A TCF4 TCTN1 TFAP2A TMEM134 TMT1A TPD52L1 TRAM2 TRIM9 TSPAN13 TSPAN5 TUBB2A TUFT1 WDR19 ZNF529

Decreased expression (99):
FGR, TUBA3C, GAMT, PCOLCE2, ZNF350, TBC1D17, AGO4, FAR2, MICALL2, PPIEL, TMEM164, CCL2, SLC10A3, MED9, ARID5A, FKBP9, DGLUCY, DEPTOR, CPTP, KAT2A, MRM1, RASSF1, HIVEP3, DENND2D, CYB561D2,
DDX31, VILL, RABGGTA, ADI1, LY6E, TIMM50, UNG, C5AR1, TRPV2, CERT1, LIMD2, BAHCC1, PTPRCAP, METTL8, DCPS, BRMS1, DEF6, APOBR, RCC1L, BTBD18, MCM9, GRAMD1B, MYC, FHIT, GSTZ1,
TTC27, TERT, S1PR4, RRP1, CYP20A1, SMYD5, SPI1, EGR3, LANCL2, RWDD3, AGPAT3, TPRA1, APOL6, ECHDC2, SLC43A1, RPP38, AVEN, TFAP4, STBD1, RGS19, CAD, DEAF1, CASD1, IKZF5, MCRS1,
IFRD2, CAPN15, N4BP2L2-IT2, SPON2, LRRK1, PCNT, YJU2, WNT10B, UTP20, KPTN, CD38, DPP3, KRI1, P2RY2, ERCC2, PMF1, IRF7, MAGEF1, ZSCAN5A, AP4M1, USP36, MYO19, RHOH, EEF2KMT
